# CRCGN015_MCF10A.WT.HP_24H:O11

Organism: Homo sapiens
Source: Harmonizome dataset Carcinogenome Chemical Perturbation Carcinogenicity Signatures
Set type: small molecule perturbation
Association: gene-small molecule perturbation associations by differential expression of gene following small molecule perturbation
Measurement: gene expression by L1000 assay

amsacrine 32.38 um perturbation at 24 h in MCF10A.WT.HP (Carcinogenome)

Increased expression (1000):
CCDC71, WIF1, IL1B, HMOX1, ARID5B, CAB39L, PTGS2, CXCL2, ITFG1, EGF, GARRE1, CPLX3, PPP1R13B, NGRN, DNAI4, TERT, DNMT3A, WDR7, CSRNP2, ZCCHC2, TGFB3, PTPN1, CREB1, GRIN2A, ROBO3,
GDAP2, KATNIP, IGFBP3, PRKX, EMSY, EIF2B4, LIN37, GFOD1, NHLH1, GPR176, OSBPL2, ZNF250, ICAM1, USP6NL, TPD52L2, PTPN7, JADE3, SIK2, CIAO3, UBQLN2, PROP1, KDM6B, TENT4A, SS18L1, FGFR4,
PAMR1, NOTCH1, OTOR, DFFA, WASHC5, MYRIP, TRAPPC14, ARPIN-AP3S2, TXNL4B, GPER1, CRYBA4, TRIM36, EML1, GRB7, CYTH2, ZNF232, ZBTB3, NPDC1, IL1R1, CCL20, NOPCHAP1, GHR, CASP2, IFNAR1, NAB2,
SART1, LRRK1, KLF11, RGCC, PPM1E, ERBB4, PCDHGA1, ZXDA, SNED1, ZNF154, TET3, ANO2, ZNF350, PCDHGA11, FCHO1, ATP2A3, MSI1, CPSF4, PHKG2, H2BC21, ARMCX5-GPRASP2, TSNAXIP1, ESM1, TIMP2, CSPP1,
MZB1, SPIN2A, KRT83, PPARD, SHC3, TTC21B, CRYBG3, CSRNP3, DNAJB2, DCUN1D4, IFFO1, FBLN2, CRELD2, DDX19B, LOXL1, TRIM13, KANSL3, NAXD, S1PR2, TNFAIP8L2-SCNM1, CXCL3, GFOD2, GPATCH2L, IL17RA, CBFA2T2,
ALPK3, TCEA2, TRIB1, SNAP25, PLPPR4, ANKRD37, LCOR, FRY, LSM14B, RFX3, PTK2B, LUC7L, SLC28A3, FEZF2, CAMTA2, KANSL1L, IL23A, JCAD, ZNF682, ICAM5, CA5B, RAP1GAP, SPATA7, SYTL3, ARL4C,
GNAT1, ABCA1, TBX6, ANXA9, KIAA1614, ST3GAL1, DIRAS2, CIBAR1, OR10H3, RCBTB2, TDRD12, NTNG2, C5, SLC35E2B, DIPK1A, SCARF1, GNRH1, DYRK3, SLC4A8, TUBA8, PRKCE, AKR1C4, ACKR3, MAMLD1, DUSP14,
ZNF345, FCRLB, TCEANC2, ATP6V1C1, DNASE1L2, ZMIZ1, INHBC, SMG9, EFCAB6, DYNC2H1, NXPH4, MDM4, GRM5, ARHGAP24, SPI1, KREMEN2, HBP1, NR5A1, PDE1B, EDN1, ARVCF, FABP2, TOP6BL, KRTAP5-3, APOL5,
SSTR3, ZNF573, GMEB2, PAF1, IGFBP5, UBE2L6, ZNF701, ENTREP2, CHKB, WRNIP1, HAO1, TAS2R7, COMP, SMR3A, ZNF93, GNAT2, DNAH6, EFR3B, AMN, TTPA, ANGPT2, PIGU, GPRASP1, ZNF257, ZNF696,
DNAH2, TEX11, ZNF79, ACTL8, HINFP, MBTD1, TSHZ2, ZNF254, PODNL1, MS4A2, PARM1, LOC122526780, ARMCX4, FOS, POLM, ZNF804A, KLHL21, CACNA1C, ZFPM2, CLDN14, THEMIS2, MYO16, TBXA2R, CAPN11, PLGLB2,
TNFRSF11A, IL1RAPL2, SALL2, MMP9, ARSA, ADCYAP1R1, DCC, ELL, MED9, ITIH1, TAS2R10, KIAA0408, PACS1, AGTR2, IKZF1, MYCT1, RNF25, BRME1, MAP4K2, MOCS3, TRHDE, PCDHB1, KMT2D, HNRNPC, SLC9A3,
SCN3B, N4BP3, ANGPTL2, NPFF, LPO, TPSD1, SLC5A2, SPRED2, CNMD, PRAMEF13, KLK14, MIMS2, ZNF589, FSCN2, RASA2, NRCAM, SLC39A2, NPHP1, RAI14, ZNF623, RORC, SCN3A, SGSM2, BBC3, IGF1R,
HOXC5, ZNF500, GPR75, INPP5K, IL24, IFT22, EDN2, KRTAP2-3, EMC10, CSAD, KRT12, CENPO, KCNB1, SLC66A3, ASCL3, MUS81, SCAI, EMX1, CTNND2, SLC1A2, PKD2L2, GSTM2, ZNF225, MACO1, TBCEL,
GJD3, TAS2R16, ADRA2B, KLK1, SEMG1, GNB3, CLK3, CERK, IFT54, TAC3, CNGB1, ZNF235, RALA, SLC6A9, IL9, DAO, CHRM2, SLC6A16, TESK2, AEBP1, VPS13B, BTNL2, PMAIP1, BRWD1, RRH,
PCDHA9, PCDHA10, BSN, BTNL3, SEMA3E, H2BC17, FAM110B, FRMPD4, SIDT1, NXPE4, PTPRT, OR10J1, SOCS2, DBF4B, HDAC9, CELF3, HMX1, CHEK1, NPVF, FBXL12, POLI, SQSTM1, OPLAH, UGDH, BUB1B,
RECK, DOC2A, ALPG, QPCTL, HTR1E, RBM41, RASA4B, PCDHB8, ZBTB39, CLIP3, CPAMD8, NPY4R2, SLC2A10, SULF1, AIPL1, NPTX1, CCL1, LINC02210-CRHR1, GRAPL, SORCS3, PDE7B, FKBP6, SDK2, MMP3, TULP2,
MPPED1, E4F1, ZNF814, PRH1-TAS2R14, DKK3, TCF15, TAF1, RDH16, VAC14, BDKRB1, PRSS50, MON1B, CCL15, SLC15A3, LRRC32, SLC2A4, C2CD2L, GRM7, IDH2, MUC3B, NSUN7, ZNF675, ZNF202, CALCR, SPATA17,
DCX, MTM1, SGF29, DRC3, BICRA, VAMP1, UBE2G1, FGF22, SSTR2, CRYGB, ZNF654, PFKFB3, NINL, FFAR3, CAPN9, TACR2, HSF1, FGD2, TMLHE, CRX, CFAP43, MAP3K11, SLC6A13, NMBR, XRCC1,
LGALS13, EPN3, BEST2, SOD2, SIGLEC9, ART4, TEX13A, SYT5, NRXN3, ZNF780A, YIPF4, AQP7, HRK, CCDC177, MAP3K20, CYB5R5, ATXN3, RBPJL, KIR2DL4, ZC3H12A, ST7L, OR1D2, SH3BP5, MMP1, RBM12B,
MOCS1, GFM1, KIF26B, SNAP29, CNGA1, INSRR, PTGDR2, CCL7, COLEC10, G0S2, UNC13A, XIAP, G6PC2, PPP4R4, MAPK8, FBXL7, KCNE2, STUM, MRPS18C, ZNF3, KCNN3, INHBA, CNOT3, CFAP44, KCNA10,
DOT1L, FRAT1, KIF24, HSPA2, TACR3, CA4, NALF1, SENP7, CPLANE2, TBX4, RTL10, FOXJ1, MYH14, SYN1, ZBTB44, IFT70A, STX4, PLEKHO1, SPINT4, EPS15L1, CHRM5, FZD1, RAPGEF3, EGFL6, UBASH3A,
IQSEC2, ESS2, ANKH, PAPOLG, SIPA1L3, SLC17A7, IL33R, ZNF549, WSCD1, ANGPTL3, ADAM21, SYP, MAFG, CCNH, SLC8A2, TNFSF15, EPAS1, PDE6H, TUT4, PROZ, KIAA0319, BMP10, ADCYAP1, H1-2, OSGIN2,
NRDE2, FLNC, KCNJ10, ALX3, CEP41, IRF6, MAU2, CHRNA10, GALNS, CNNM2, REM1, APBB1IP, TASL, LOC124904942, PRAMEF10, VRTN, AGO2, LIN28A, PTPRB, AJAP1, PTPRN, ZKSCAN3, STEEP1, SOX18, GPR25,
KCNJ5, TNF, ZNF221, ZNF821, FGF18, ZNF471, CHD9NB, AANAT, ATP6V1B1, PIK3R5, SEMG2, CLDN6, EGR4, COL9A2, SMNDC1, MECP2, COQ8B, THAP9, CDON, ABCC1, OTUD7B, SEMA6B, VN1R1, PMFBP1, FGF23,
CLSTN2, IFNW1, H2BC3, MC5R, FAABTP, CA6, TXNRD2, PRKG1, PLCL1, MCHR1, ORAI2, SMPD3, NTF3, SERTAD2, AQP8, OR2J3, GAL3ST4, JHY, HHLA1, RFX1, IL26, RIPPLY3, SYNPO2, NYX, PEX5L,
OSBP, LIMD2, DRP2, OPN1MW3, CLEC5A, GNL1, KALRN, GUCA2A, TAAR5, TMEM223, MAPK7, MYL9, SLIT3, FCGR2B, RAG1, USH2A, ARHGAP25, RFX4, ZNF548, KCNJ3, SPSB1, TCP10L, THPO, DENND2D, BID,
ARHGAP44, ST6GAL1, PYHIN1, RAD52, ARID3A, CLEC4M, ZNG1A, GNG13, AFF3, ARHGEF15, RASAL1, ACSM3, AVPR2, SLC36A1, BTK, SLC4A5, TBC1D17, GRIK1, SIRT4, PEDS1, TAS2R1, ACVRL1, KDM7A, OR2H1, TREML2,
CCR9, RAG2, GPR12, ZNF91, PTPN21, PTPRC, PAX1, PDZD7, ADAM11, MOGAT3, CHD6, MLLT1, KCNJ6, ATG10, PCK1, PCDHGA9, ASH1L, ADAMTS7, MMRN2, DZANK1, CELSR1, SPTBN5, ZNF764, RELA, NFATC4,
SRD5A2, POU3F3, RGS6, ZNF331, PPIL6, APOBR, HEATR6, CCDC30, SERPINB2, KCNA1, RGS17, ZNF550, PAX4, AGAP2, BRSK2, SBF1, BAHD1, DLGAP4, CACNA1B, ZNF85, FSCN3, ZSCAN2, DNAI1, VEGFA, MARK2,
CDADC1, PRTN3, RAB43, ROBO4, GCNT4, PRDM14, ZNF75D, NTN3, EXO5, PCDHA6, GHSR, KCNG1, NIPSNAP3B, PLA2R1, GPR50, SOX2, TGFB1, SLC18A3, ITIH4, TIGD6, PSG11, BEGAIN, BMP2, CELSR2, SIGLEC8,
KLF7, C2CD2, SLC38A12, TRPM6, VPS50, FBXO41, SLC29A3, SNX13, KCND1, RNF44, CEP152, NHLRC1, TEK, GJA8, RAPGEF1, VENTX, HID1, SAMD4B, PSORS1C1, GSDMB, GRIN2B, MAGEC3, HIC2, SNTG2, LRRC8B,
TBX5, COL6A1, DOK5, LOC124900193, CNKSR2, RUBCNL, TIMM22, LGI2, ZNF780B, ACVR2B, ACVR1B, CAMK1D, SLC24A4, PDE9A, BRDT, GPR132, CNPY3-GNMT, CARD14, SSTR4, OR12D3, OR2B2, GDPD3, SWAP70, POM121L2, C5AR2,
RYR3, ARL4D, IFNA5, CACNG3, ZBTB33, BEX4, GPR32, PBOV1, NEUROG1, NFKBIL1, NFKBIE, ITGA1, TRMT61A, NEUROD1, SLCO3A1, VTCN1, ZSCAN9, ALOXE3, ZNF440, TSBP1, CDIP1, SOX1, GIPR, RIC3, EFHC2,
CELA2B, H3C7, FST, H2AC7, NABP1, GRM6, ADRA2C, HCAR3, ABCD1, HSPA1A, OR1G1, FETUB, CETN1, RASA4, CDH22, CYP11B2, WNT7A, ADGB, DAGLA, ZNF234, MTMR10, SARM1, RRAGB, ADRM1, CLXN,
OR1A2, TRPM8, RMC1, ZNF286A, TRPV6, ZNF613, FICD, PTTG2, ZFR2, NEUROD2, WNT5B, IFNA1, ZXDB, BPY2B, GRK3, RNFT1, DOCK4, STON1, KLF13, PARD6A, KLF8, DSCC1, CALCOCO1, GRIK3, NEUROG3,
CXCR4, CBL, ARHGAP4, RPGRIP1L, GPLD1, FBXO31, TDRKH, GPR21, PGPEP1, SLC34A1, CCDC121, PRKACG, FGF5, GDAP1, MMAB, KCNV2, CEACAM4, CHRNA4, APBB3, ARHGEF7, MICAL3, GLRA3, NFATC3, ANP32D, CD4,
OR1E1, PALMD, PITPNM3, KCNJ4, RIMS1, PCGF3, GABRG3, FGF16, USP29, POU2F1, IFNA21, DRC11, NHLH2, ZBTB7A, CATSPERB, MFNG, VWA5A, TUT1, CDX4, SOX5, CRISP3, ARHGAP22, BMP3, BMP15, JUN,
CD37, CFAP46, MTNR1B, TFIP11, GRID2, PCDHA2, ZFP2, ADH1A, SCN4A, RAB26, RUBCN, PSKH1, ZW10, CBFA2T3, TRPA1, CNGA3, YIF1B, PPP6R2, PRSS22, MID2, PLA2G4C, HTR3B, PRDM9, SAGE1, ZNF214,
DCHS1, TRO, CYP7B1, HPGDS, GNRHR, CD83, UGT1A8, ZNF749, COL6A2, ARHGAP33, PLAAT2, FOLR3, TP73, CCDC93, FSHR, RUNX1T1, CCDC9, THBS3, ELAVL3, LATS1, PDGFRB, SZT2, TRPV5, TAS2R9, HERC2,
DNAH17, RB1CC1, POLH, MASP1, A4GNT, ETV6, MTNR1A, AGBL2, BDKRB2, ATRNL1, TAS2R13, CD40LG, COL8A2, GRIK4, TAS2R4, PRDM2, IMPG2, RCVRN, HIVEP1, LRIG2, PHF24, GPR15, TNFSF18, PCDHGC3, C3

Decreased expression (1000):
CRTAP, PCNA, MRPS2, PSMG1, TEX10, MRPL19, UBE3C, HDAC2, UQCR10, CD81, SDHB, PYGL, PGM1, CDC20, GTF2A2, EZH2, TIMM9, ASCC3, EBNA1BP2, LBR, CCNB2, CCNB1, SACM1L, CDK7, MSMO1,
FASTKD5, IARS2, STMN1, PBK, CDKN3, BLVRA, SUV39H1, RGS2, AFG3L2, C1QBP, MCM3, PPP1R8, DDIT4, CCNA2, STUB1, CKS2, PSMB8, GTF2H5, DLGAP5, CNIH1, DCK, UBE2C, FABP5, ANXA7, COQ3,
MYC, PCBD1, BCL7B, SLIRP, SNRPF, POLE2, SH3D19, LSM2, HOXA10, SNRPE, YTHDF2, PPA2, BST2, MAD2L1, PPIE, NUP133, RTRAF, PPIC, AURKA, RWDD1, SLC5A6, OXCT1, ABCE1, HOXA5, CD58,
KIF20A, LPGAT1, GTF2E2, TIMM13, BUD23, FKBP14, NUP43, RPL36, PUF60, CCT3, SIGMAR1, MTHFD2, MPZL1, BLCAP, GTPBP8, LDHD, STOML2, HERC6, DCTD, IARS1, RPA3, PSMA3, SSBP1, TOP2A, PPP2R2A,
PARP1, NELFB, COQ2, CD320, MAPK13, RACGAP1, GALNT11, DPH2, RAN, HMMR, MRPS7, EMID1, MRPS27, ANXA3, TFB1M, PCCB, NIT2, SCYL3, NPR2, ALDH18A1, PRPS2, SDHC, MRPS16, CCT7, BTN3A2,
SPPL2A, ARL6IP1, EPRS1, SLC30A9, PSMA4, ELOVL6, NUP205, LYRM1, MRPS33, COPZ1, TMX1, VDAC1, SNUPN, CLTA, MRPL17, TMCO1, PLK1, ADH5, GALE, FBXO7, GADD45GIP1, UROS, ADI1, CSE1L, POLR1A,
NDUFB2, CCT4, ZNF593, XPO1, TTK, PITRM1, FKBP3, RPS26, SLC25A46, ASAH1, MGST2, HSD17B10, LSM3, RPL36AL, ALDH9A1, RPN1, RPS15A, TUBA1B, RNPS1, EXOSC10, DCPS, TRAPPC3, ISCA1, PLAC8, S100A4,
GRSF1, MICALL1, VRK1, TMEM11, PCMT1, UBA3, COG2, SUMF2, DERA, CPNE3, MRPL12, KIF14, FDFT1, NEDD8, MNAT1, UBE2S, USP14, IBTK, LSM4, RSAD1, ERAL1, GCSH, DBF4, GNG10, TACC3,
JPT1, TUBA1C, ITGB3BP, HINT1, RETREG3, DHX29, PRPF4, PARP4, TMED3, MAK16, ATP5IF1, NDUFB6, SEC23A, TARS1, CDK1, SRSF3, CST3, UQCRH, HDDC2, ATP5PO, RHOA, ANAPC5, MRPL3, EXOSC8, RXYLT1,
GPN1, CISD1, CENPU, FPGS, ARFIP2, AP5M1, SPTLC1, APOO, POLR2F, MRPL58, RNASE7, ZNHIT3, RPS6KA1, CSTF3, PRC1, INPP1, STOM, CCNC, PRCP, CTR9, CCND3, RRAGA, HNRNPA2B1, PSMG2, SKIC8,
MELK, ADSL, ARL6IP5, FASTKD3, ABCF3, MRPL33, TM9SF3, DNM1L, TIPIN, SLC35A5, ANP32B, CREG1, COMMD8, B4GAT1, S100A3, STAMBP, ITGAE, SAC3D1, DCTN3, TEFM, EDF1, NUP37, NPM3, COX7C, EIF4EBP1,
PPP2R3C, ENTR1, NDUFB11, MYCBP, SREK1, TBCA, IMPDH2, RBM23, MTIF2, CCT6A, PES1, PMPCA, DEPDC1, RPS27, SNRPD2, ACP6, SLC35F2, ACTG1, ADO, ATP5ME, CASC3, NCAPG2, SMARCD3, PROCR, TSEN2,
COX5A, TARBP1, TBP, SEH1L, PTTG1, TFB2M, AGPAT5, SUB1, INTS3, NHP2, CKS1B, MRPL23, LANCL1, OLA1, ENOPH1, ABHD10, PTS, POLR2H, MRPS35, NDUFA8, MICU2, NNT, FSTL3, RPS7, ALG6,
PGRMC1, SHOC2, LYPLA1, ZNF274, EIF3I, MLEC, CBR3, WDR43, CENPA, ERH, HDAC1, COASY, BMS1, COX7B, TSPAN3, SRPRB, H2AZ1, TSNAX, PSME1, TRMT5, ATP5MC1, GZMK, BLMH, ACY1, POP5,
GALNT1, MRPS30, KANSL1, CNOT7, TRIP13, CCDC59, KDM1A, G3BP1, UBP1, TARBP2, TEX264, RFC2, NDUFB1, HACD2, EIF4E, POLR3K, BUB3, GLOD4, PPARG, UBB, NDUFB3, KRT7, CNPY2, PSMB1, SRSF9,
NPC2, OXSM, ATOX1, MKRN2, SLC35D2, TMED2, RPL27, HMGCS1, VPS26A, TRIM28, ECHS1, SNRPB, ARF4, DEXI, MED28, PM20D1, UQCC1, MDH2, HSPE1, BIRC5, POLA1, CMPK1, PDSS1, RPL21, FIS1,
DEK, SKP1, VDAC3, TSPYL1, SUPT16H, SELENOT, SNRPG, TMBIM4, AIMP2, RLIG1, CKAP2, ATP5PF, PRKAG1, TMEM267, NUDT18, VGLL4, HARS1, SNX24, VCP, G6PC3, INTS13, TOMM20, YRDC, REEP4, DHRS7,
COA3, NDUFA1, CEP55, NDUFS5, MRPS15, MEMO1, SPCS1, RPL11, PFKP, HNRNPR, NENF, ATP5MJ, SPDL1, C2CD5, RPS3A, BTBD3, QDPR, WDR82, FAM216A, TMEM33, CDCA4, ENDOG, XPNPEP1, CLNS1A, NDUFS4,
P3H4, DDOST, DHCR7, PCTP, PSMB7, NOL8, SSNA1, LAIR2, LSM7, CTSC, PLGRKT, UBE2NL, RPL35, CDCA3, CDK4, TOP2B, TOMM6, CHCHD2, PMF1-BGLAP, CTSW, CAPNS1, PYROXD1, POTEF, RAD23B, ARF5,
ARPC5, NPM1, PNPO, RPS4X, ITPA, BECN1, ERMP1, DTL, TIMM23, UBE2E1, COMMD3-BMI1, HSPA4L, RPS10, SET, ANO10, CCNB1IP1, CPVL, RPL9, ATP5PD, SSR1, C1GALT1C1, SF3B5, RPP30, CENPS-CORT, HNRNPH2,
PRNP, SKIC2, POLR2G, INPP5A, SEMA4D, NIPSNAP2, PRMT3, YME1L1, CHEK2, MRPL39, PDHB, DENR, ATP13A2, CNDP2, ATP5MF, TMA7, IL18, TSPAN4, COPS4, ZNF189, UAP1, DUS1L, HOXA10-HOXA9, DDX10, LDHB,
CAND1, CD151, MRPS22, EIF3B, SRMS, ACTR6, WDR83OS, NLRP2B, TUBG1, WDR12, XPOT, SLC22A5, POLR3D, CDC25B, ECI2, R3HCC1, ADGRE5, ZBTB38, COX17, ZNF83, ARPC5L, SEC61A1, TRMT11, RBM14-RBM4, FUCA1,
RPS19, PTGES3, RPS15, POLE3, ZDHHC6, UTP20, SOAT1, CYREN, NCOA4, IQGAP2, RPS6KC1, ESD, PAXIP1, ASF1B, PIGH, WSB2, RPL32, GLB1, TM9SF2, GMDS, GMFB, EMC8, MTX1, SYPL1, MAGED1,
ATP5F1C, MRS2, BACE2, SNAPC1, TXNDC9, IDI1, AIMP1, POMGNT1, MSN, SRP9, SACS, RNPEP, PLAT, PPID, FRG1, RHOT1, HMGB1, KLRC1, SNX6, B2M, UQCR11, TUBB6, TRIM32, POLDIP2, SLC9B2,
SAMM50, PEBP1, HPRT1, COPB1, MRPL46, NOC3L, IDE, ELAVL1, RPS18, RPL41, SF3A3, RBBP4, NOLC1, TOMM22, NDUFC1, TRIM44, EIPR1, PRMT1, ANP32E, DMTN, PAIP1, RCC1L, BTBD1, UBE2M, PCYT2,
TOMM70, PPIA, RPS6, RPLP1, GYG1, SEC13, HMGN3, SOD1, TRIAP1, TGFBR2, SUCLG2, IFIT5, MKKS, CUEDC2, GTF2H2C, TM2D1, NSA2, ARL6IP4, POMP, COTL1, CTPS1, CAPZA2, DNAJC9, RAI1, TIMM8B,
RPS13, NDUFA3, JTB, BRIX1, EEF1A1, SLC35H1, PGAM4, GNPDA1, TSPAN6, MRPL42, RPL23A, RPLP0, HAX1, PRKCZ, SPAG5, PLOD1, CLOCK, TMEM147, COX6C, CHMP6, RFC4, CDC123, DDX46, RPH3AL, ATP1B3,
PTCD3, HSPA14, GZMA, BOLA2B, RPP40, BATF3, LSM1, LOC107986346, KPNA2, GOT2, APPL1, COMMD1, AKR7A2, UBAP1, DYNLL1, WDR1, GSTO1, RCN1, NUP107, HMG20A, RRM1, TBC1D4, DIABLO, PSMD14, SLC27A5,
ATP5MC3, LRRC59, CBX3, NUP54, EIF6, TRA2B, SERPINB6, PJA2, URM1, REEP5, TMEM109, TTC12, TIPRL, ACTR10, NDUFA7, ZWILCH, RPL7A, NME4, F2R, PAFAH1B3, RPL26L1, NDUFB5, MAP3K4, PEF1, MED23,
KRR1, COX6B1, HOMER1, ALG5, SEC61G, PHF11, EMC6, GNL3, PDZD8, COX7A2, LAMC1, SLC37A4, GYS1, CLPP, DMAC2L, USP33, RMI1, S100A9, UQCRC2, GOLPH3, PTGDS, SESN1, GTF2IRD1, PDLIM2, UBE2N,
FXYD5, TDRD7, DUT, U2SURP, HSDL2, RPS23, POLA2, RPL39L, PIK3R1, RPL37, GANAB, BAG2, CCNG1, RBBP7, LAMB1, MYDGF, EHBP1, TPX2, FXN, SPG21, HMGB2, NME2, MUL1, XPO6, PPP1CA,
INPP4B, CHSY1, NME1, CRYZ, ERP29, KBTBD11, TUBA1A, SMC4, PFN1, PRMT5, ECT2, SERBP1, GINS2, LSM5, PTGES, DCLRE1A, TRIP6, GSTP1, PRDX5, OAZ1, IMPA1, UQCRQ, PCBP4, SLC30A5, PACSIN3,
IRF2, BUD31, PIMREG, FHIP2B, TMEM87A, CTNNAL1, DDX42, RTCB, TRAPPC4, AZIN2, MYL12B, SIAH2, TZMP1, TP53RK, TSPAN14, SNX3, PHYH, NDUFAF4, GPN3, UFL1, ATP5F1D, SLC25A13, DHRS11, DDX54, MCM6,
SNRNP25, NABP2, SDHD, RPS8, MRPS18B, TXN2, RPL39, SRFBP1, SMYD2, PAQR3, STK25, ZBTB35, PTPN12, APEH, UFSP2, NAT10, DAG1, HEATR3, MOCS2, COQ8A, SEC23IP, NMI, SLC25A3, PHF2, XRCC5,
MBIP, AHCY, SRP54, RUVBL2, NPTN, OGFRL1, PALS1, GNPAT, EIF4H, LACTB2, HSPD1, NOP16, ANAPC15, SCRG1, ICAM3, LOC124908558, PSMD3, MAN1B1, HMGN1, SRPK1, FBXL4, UBC, VBP1, RSL24D1, BTN3A3,
CEBPZ, DGUOK, RPS27L, NOAZFP, SHCBP1, GATD3, KDELR2, PARN, PHB1, HAUS4, UCK2, MCUB, LARS1, RFK, TRIM6-TRIM34, IGF2BP2, SLC41A3, TWF1, CDK2AP1, CARMIL1, UTP18, PRR7, GTF3A, TNFRSF10B, GDI2,
GLRX3, TTC19, MRPL16, SDHAF3, TMED1, RPS27A, COMMD10, RBM3, ZDHHC24, RNF103-CHMP3, UQCRFS1, DONSON, MPC1, SRSF2, HSD17B7, SERPINE2, KIFBP, SRP72, RANBP6, COMMD3, NFIL3, SELENOF, NDUFS6, PTDSS1, SLC25A11,
CYCS, MCUR1, RNF220, TIMM17A, GOLGA7, LGALS3BP, SGCB, GGH, TSKU, ETV4, CKAP5, MSL1, ARFGAP2, UBXN8, LDLRAP1, RPL34, GET3, ATP5F1E, MSL2, KIF23, DNTTIP2, TNFAIP8, THOC7, KARS1, LARS2,
TMSB4X, CHPT1, PEX3, LYRM2, THYN1, GTF3C3, CDC23, MTHFD1, TMEM9B, CASP7, COMMD4, ETFA, RABGGTA, RPL13A, CLPB, MED4, TCTA, GEMIN2, USP1, HSD17B12, LIMA1, AGPAT1, MRTO4, ARHGAP19, FBXL5,
LEPROTL1, ENTREP3, RPS2, PSMB3, WDR41, ORMDL2, CD164, YWHAB, ADIPOR1, LMO2, ATP5F1A, ATP1B1, SERPINB1, NEK7, PPIH, KDSR, TMEM126B, DDX1, PCDHB16, GSTK1, AKT1, PTPRA, LYRM4, CDK6, PDIA5
